Organism: Mus musculus
Source: Enrichr library RNAseq Automatic GEO Signatures Mouse
Set type: genes differentially expressed between conditions of a GEO RNA-seq study

Up-regulated or higher (250):
Acot7, Actn1, Adamtsl3, Adgrg7, Akr1b8, Antxr2, Apobec1, Apobec3, Aqp3, Arhgdib, Arhgef17, Arhgef2, Arpc1b, Ass1, Atp1a1, Atp2a2, Atp2c2, B4galnt1, Bak1, BC021614, BC100530, Bcar3, Bcl3, Bhlhe40, Bst1,
C1ra, C1s1, Ca12, Cad, Cald1, Capg, Capn2, Casp1, Casp3, Casp7, Ccdc88b, Cd276, Cd53, Cd82, Cdh3, Cdk17, Cdk2ap2, Cgnl1, Ckap4, Col6a4, Coxfa4, Csf3, Csgalnact1, Csnk2a1-ps3, Csrnp1,
Ctsc, Cxcl16, Cyc1, Dapk1, Dclk1, Degs1, Dennd2d, Dse, Dtx3l, Dusp6, Efhd2, Ehf, Elf3, Endod1, Ephx3, Erap1, Ereg, Ets2, Eya2, Fads3, Fam167a, Farp1, Fgfbp1, Gch1, Gclm,
Ggct, Gk, Glrx, Gm13394, Gm7293, Gm7336, Got2, Gpr179, Gpr39, Gpx2, Gsdmc, Gsdmc2, Gsdmd, H13, H2bc7, Has3, Hbegf, Hif1a, Hsd11b2, Htr1b, Icam1, Ier5, Ifitm3, Igf2r, Igsf3,
Il1a, Irf1, Isyna1, Itm2c, Junb, Kcnh1, Elk3, Kctd12, Kirrel1, Krt16, Krt17, Krt18, Krt6a, Krt6b, Large2, Lcn2, Lgi2, Lrrc4, Ltbr, Ly6a, Ly6c1, Ly6e, Ly75, Lzts1, Map7d1,
Mcm2, Mcm3, Mcm5, Mlkl, Mmp13, Mmp1a, Mmp1b, Mmp3, Mmp9, Moxd1, Msn, Mthfd1l, Nadk, Nars1, Nceh1, Nherf1, Arc, Npc2, Oaf, Orai2, Osbpl10, Osbpl8, Parp8, Pdcd1, Pde4b,
Pde7a, Phlda1, Pitx1, Pkm, Plau, Plet1, Plin2, Pnp, Prdx3, Prep, Procr, Prr16, Prss12, Psmb10, Psme1, Pstpip1, Pstpip2, Ptk2b, Ptprn2, Rab19, Rab31, Rassf10, Rbp1, Rbpms, Rcn1,
Rgs7bp, RP23-41B18.5, Rps6ka4, Rrm2, S100a4, S100a8, S100a9, Sdhd, Sec14l1, Sec14l2, Sema6d, Serinc2, Serpinb1a, Serpinb9, Sh2d5, Sigirr, Slc1a5, Slc20a1, Slc25a39, Slc25a5, Slc34a2, Slc39a8, Slc43a2, Slc45a4, Slc7a5,
Slfn9, Slpi, Smim3, Smox, Smtn, Snx10, Sox15, Sprr2a1, Sprr2a2, Sprr2a3, Sprr2d, Spry2, Ssbp4, St3gal1, St3gal4, Stard5, Stc1, Steap4, Stfa3, Stom, Susd6, Taf4b, Tax1bp3, Teddm3, Tgfa,
Tigd2, Tlr4, Tmem176a, Tmem176b, Tmem229b, Tmem98, Tmigd1, Tmprss11b, Tnfaip1, Tnfaip2, Tnfrsf23, Tnfsf10, Tnik, Tram1, Tspan3, Tufm, Ubb-ps, Ube2j1, Uhrf1, Vmp1, Wbp1l, Wfdc2, Zbp1, Zdhhc17, Zfp275

Down-regulated or lower (250):
0610030E20Rik, 1700025G04Rik, Abcc5, Ablim3, AC149090.1, Acsbg1, Adrb2, Adtrp, Ago4, Ahr, Aldh6a1, Amn1, Anxa8, Aph1b, Appl2, Arhgap18, Arhgap29, Arhgef28, Arhgef37, Arl4a, Arvcf, Baiap2l1, Bcl7a, Bmp2, Bmp4,
Btnl9, C2, Camsap3, Card14, Casp14, Cav1, Cavin1, Cavin2, Ccl27a, Ccnd2, Cdh13, Cdh4, Celf4, Chd7, Chl1, Chml, Chst15, Clasp2, Cldn1, Clic3, Clip4, Clu, Clxn, Cobl, Col18a1,
Col4a2, Col4a5, Col4a6, Col6a1, Creb5, Crip1, Crlf1, Cspg4, Cttnbp2, Cuedc1, Cux1, Cxcl14, Dach1, Dapl1, Dlc1, Dmpk, Dzip1, Elmod1, Emp1, Entrep1, Hlf, Esm1, Fabp4, Fam171b, Fhl1,
Foxo1, Frem2, Fry, Fstl3, Fxyd6, Gan, Gask1b, Gfod1, Gga2, Gja4, Gja5, Gk5, Gli1, Gli2, Gm43540, Gm9696, Gm9726, Gna14, Gpc3, Gpr157, Gramd2a, Guca2a, Hace1, Hnrnph3, Hs3st3b1,
Hspb8, Htra1, Hyal1, Igfbp3, Il1rn, Il20ra, Il33, Il34, Il36rn, Ints6l, Ip6k2, Irf5, Ism1, Itih5, Jam2, Kctd4, Khnyn, Kif13a, Kif21a, Klf9, Klrg2, Krt32, Ldaf1, Lgr6, Lipm,
Lmo4, Lmo7, Lrp4, Lrrc8b, Lrrk2, Ly6d, Lysmd1, Mall, Mamld1, Map4, Mecom, Megf9, Mgll, Mmp28, Mnmip1, Mob3b, Mt4, Mturn, Mtus1, Muc15, Mycl, Myh14, Myo9a, Nbeal1, Ncs1,
Net1, Npnt, Npr3, Npy1r, Nrbp2, Ntn4, Nxph3, Nxph4, Ogfrl1, Ophn1, P3h2, Papln, Paqr5, Pdgfb, Pdgfd, Pgap4, Phldb1, Phospho1, Pla2g4a, Plcxd2, Plekhg3, Plxdc2, Plxna2, Plxna3, Plxnd1,
Pnpla3, Pogk, Popdc3, Pou6f1, Prickle2, Prob1, Prss23, Prxl2a, Prxl2b, Psd3, Ptbp2, Ptpn14, Pygo1, Rab11fip4, Rab7b, Rac3, Rcan1, Rhobtb1, Rnf208, Rora, S1pr5, Sack1c, Satb1, Cd36, Scd2,
Scml2, Sec61a2, Sema3c, Sema3g, Serpinb2, Serpinb8, Sfi1, Sgms1, Slc12a6, Slc16a10, Slc16a14, Slc16a7, Slc22a4, Slc2a5, Slc6a2, Slit3, Smim1, Sorbs1, Spart, Spred2, Srpk2, Stard9, Syne1, Tbc1d16, Me1,
Tchh, Tchhl1, Tgfbi, Them5, Thra, Tincr, Tmem65, Trim2, Trpc1, Tsc22d3, Tspan5, Tspan7, Ttc9, Tuft1, Unc13d, Wdr47, Wnt16, Xpnpep2, Ypel4, Zbtb20, Zfp266, Zfp329, Zfp46, Zfp866, Znrf3

Set: Ets Malignancy Squamous Carcinomas GSE72147 1
Study: GSE72147
